Organism: Homo sapiens
Source: Enrichr library LINCS L1000 Chem Pert
Set type: genes differentially expressed after treatment with a drug or compound
Resource: https://clue.io/

Up-regulated or higher (57):
ADH5, AKAP13, AKR1B1, APOE, APOOL, ARFGEF1, ARHGEF3, ARSL, ASPN, ASRGL1, ATP2B1, BLK, CA4, CAPNS1, CAV1, CAV2, CCDC25, CCHCR1, CCL18, CCL25, CD44, CD55, CDHR1, CENPN, CEP76,
CNOT3, CNOT8, COQ8A, DOCK6, DPT, ERLIN1, EYA2, FAM149B1, HBS1L, HDAC6, HEMK1, HLF, IFI44L, JPT2, KBTBD2, MNAT1, OXA1L, PIN1, RAB11B, RBM15B, SH3BP5, SLC14A2, TANK, TCERG1, TLCD3A,
TRIM13, ZNF783, ZNF787, ZNF79, ZNHIT2, ZNHIT3, ZNHIT6

Down-regulated or lower (11):
CAPN1, MYDGF, GLO1, PLCB3, DTNB, LAMB4, ICAM3, KRT19P2, CCL8, LPGAT1, LOC100505650

Set: CPC010 HT29 6H-BRD-K78385490-10.0
